BI-3406_A-172
Homo sapiens, Harmonizome dataset Tahoe Therapeutics Tahoe 100M Perturbation Atlas

BI-3406 perturbation in A-172 cell line (Tahoe Therapeutics)

Set type: drug perturbation
Association: gene-drug perturbation associations by differential expression of gene following drug perturbation
Measurement: gene expression by RNA-seq

Increased expression (100):
HSPA5, HSP90B1, NDRG1, HSP90AB1, SQSTM1, B2M, PTMA, GAPDH, AKAP12, CSTB, TPM4, LDHA, EEF2, HSP90AA1, FTL, ZFP36L1, RACK1, UBC, RPL23, GOLGA4, VIM, ENO1, ABCA1, DDIT4, RPS8,
RPL37A, RPS3, EIF1, IFITM3, RPL12, S100A6, MT2A, RPS6, RPS12, HNRNPH1, ERO1A, TPM3, CALR, NAP1L1, P4HA1, LOC112694756, PKM, PABPC1, SOX9, ARL6IP1, RPLP1, BHLHE40, FLNA, IGFN1, SRRM2,
MYH9, RHOBTB3, FAM107B, EZR, SH3BP5, NFE2L1, KCNMA1, HILPDA, STC1, OPTN, PPP1R15A, ADM, RPL26, LAPTM4A, PDIA3, MXI1, RPL35A, SEPTIN7, NPM1, RPS19, RPL11, HSPA9, CALM2, RPL36, RND3,
SPTBN1, SCD, ARRDC3, TAX1BP1, FOSL1, YBX1, HLA-A, RPS2, RIOK3, RPS27, LOXL2, ATP2B4, RPS27A, TPI1, PJA2, RNMT, LGALS1, S100A11, LRRFIP1, RPL31, FGFR1, AHNAK2, HSPD1, IRF2BP2, TPT1

Decreased expression (100):
IGFBP3, ADAMTS6, NAV1, KCNQ5, CDH13, SPARC, COL5A1, CACNA2D3, PLAT, COL8A1, FN1, SLC39A11, PODXL, ABI3BP, SERPINE1, AUTS2, TFPI, SEMA5A, SUCNR1, ZC3HAV1, EFNA5, GLIS3, HIVEP3, DGKG, FBXL7,
FRMD4A, CUX1, RIGI, PDE4D, ZBTB20, EGFR, JAZF1, FLT1, COL5A2, RPS6KC1, CYTH3, PRSS23, MAP1B, MX2, MAP4K4, RUNX1, VEGFC, SDCCAG8, RPS6KA2, LOX, MRPS6, SORBS2, TPM1, BRIP1, MSI2,
COL1A2, PDE10A, DHRSX, TNS3, PTPN14, MT1X, MBD5, LDLRAD4, MED13L, ASCC3, BMPR2, SP3, PRELID2, DCBLD2, DIP2C, SRPK2, NHS, DOCK5, XKR6, SIPA1L3, PBX3, RNF213, SLC5A3, IL1RAPL1, IPO9,
DKK1, CEP112, KIAA1549L, PCDH7, RNF144A, NLGN4Y, FBN1, SMYD3, MACF1, PTPN12, DIRAS3, SLCO1B3-SLCO1B7, AKT3, CDC42BPA, COPA, CD99, DDX60L, SLC8A1, SCLT1, EHBP1, RASAL2, MEIS2, WWTR1, IMMP2L, DCLK2
